Set: SULT2B1
Species: Homo sapiens
Database: Enrichr library LINCS L1000 CRISPR KO Consensus Sigs
Set type: genes differentially expressed after knockdown, knockout, mutation or overexpression of the named gene
Resource: https://maayanlab.cloud/sigcom-lincs/#/Download

Up-regulated or higher (246):
ACSL1, ADCY9, ADGRF5, ADIRF, ADRM1, AGRN, AKR1B1, ANO1, ANPEP, APOD, ARG2, ARHGAP25, ARMCX2, ASPN, ASS1, AZGP1, BASP1, BCAR3, BCAS1, BID, BIRC3, BRD2, BRD4, BST2, CA2,
CASP10, CCL19, CCL8, CCN1, CCN3, CCR2, CCR7, CD163, CD55, CD70, CDKN1A, CDKN1C, CDR2L, CHST2, CILP, CISH, CLEC2B, CLGN, CNIH4, COL15A1, COL4A5, CP, CPM, CRK, CSNK1D,
CTSL, CX3CR1, CXCL10, CXCL13, CXCL9, CYBRD1, CYFIP2, CYTIP, DDA1, DEFB1, DHRS2, DOCK4, DOHH, DRAP1, DSE, DTX4, DUSP7, EGR1, EGR2, EGR3, EIF4G1, ELF4, ENTPD1, EVI2A, F13A1,
F2RL1, FCGR2B, FGL2, FKBP1B, FOLR1, FOXO1, FOXO4, FPR1, FZD2, G0S2, GAB2, GALC, GAREM1, GIMAP4, GIMAP6, GNA15, GNG11, GOLM1, GPNMB, GPR171, GPR65, GULP1, HERC5, HERC6, HHEX,
HLA-DQA1, HMOX1, HOXB6, HOXC10, HOXC6, HSPA1A, IER5, IFI44, IFI44L, IFI6, IFIT1, IFIT2, IFIT3, IGF1, IGF2BP3, IKZF1, IL10RA, IL32, IL7R, INPP1, IRS1, ISG15, ISG20, ITM2C, JUP,
KIF2A, KMO, KRT17, KYNU, LAMP5, LPIN2, LRRFIP1, LSM5, LTF, LY6E, MAGEA3, MAGEA6, MAGED2, MBP, MDK, MGLL, MITF, MMP2, MNDA, MRPL57, MT1E, MTUS1, MX1, MX2, MYRF,
NBPF10, NFATC3, NFKBIE, NPC1, NPTX2, NT5E, NUSAP1, NVL, NXN, OAS2, OAS3, OASL, OLFML2B, PDE2A, PDGFD, PDGFRL, PDLIM4, PDZD2, PEG10, PEG3, PELO, PFDN2, PGF, PIK3CD, PIM2,
PLAAT3, PLAAT4, PLK1, PLLP, PLVAP, PLXNB2, PNMA8A, PNOC, PPIE, PPP1R16B, PRDX2, PSMA7, PSMF1, QPRT, RAB38, RAPGEF5, RARRES2, RGS10, RGS16, RIN2, RNASE1, RRAGC, RSAD2, RTP4, RUNX3,
RYBP, S100A12, SAMSN1, SCG5, SCUBE2, SEC62, SEPHS2, SF3A2, SFRP1, SGCE, SLAMF7, SLC20A1, SLC2A10, SLC31A2, SLC38A1, SLC43A3, SLC6A8, SLC7A8, SLPI, SNAI2, SOCS1, STC1, TAX1BP3, TBC1D9, TENT5A,
THBD, THBS4, TMEM176B, TMPRSS3, TMSB15A, TNFRSF10B, TNIP1, TOR4A, TPBG, TRIB3, TUBA4A, UCP2, UPP1, UROD, VWF, WASL, WDR45, WTAP, XAF1, ZNF593, ZNF91

Down-regulated or lower (246):
MMP12, NR2F1, STK38L, SLC4A4, CYP3A5, MYB, CCDC47, USP9Y, WWTR1, HIRA, AGTR1, TDP2, EPHB2, S100A7, SMAGP, TUBA1A, CNN1, PTX3, KANK1, MOXD1, CXADR, RPS5, DCUN1D4, CARMIL1, NPR3,
KRT6A, LTA4H, SPRY2, DNMT3B, DPEP1, PAQR3, ELF3, ACYP1, CHPT1, PURA, SPARC, TARBP1, CENPE, ELP4, VIL1, TMA16, CTNNB1, CD1B, PTPRZ1, LRP4, ADD3, RAD23B, KRT20, EFEMP1, FBXO11,
SPRR3, FKBP10, GPX2, SLURP1, PCP4, LGR5, TAGLN2, ALDH5A1, BCL11A, XYLT1, DACH1, BAALC, EIF1AY, S100A10, BMPR1B, CEACAM5, CALML3, SOX9, PRKCA, TPM2, SORBS1, APOA2, SEMA5A, HMGN4, PBX1,
CHEK1, ZFP36L2, MSMO1, OAZ1, GGH, LTBP1, FZD7, POSTN, TMED9, RAB23, GRIA2, CKB, TRIM9, CRYBG1, MTMR11, KRCC1, SATB2, KDM5D, RAB11A, B4GALT6, NRN1, HMGCS2, AMACR, SUB1, ATP2B4,
PRR16, FERMT1, CDH2, TNIK, IKBKE, MAB21L4, ARHGEF9, EPHB3, PRR7, SQLE, TCTN2, ADI1, PITX2, ACSL5, PDGFRA, SCGB1A1, ABCG2, COBLL1, FHL1, FGFR3, RPS4Y1, U2AF1, DNTT, HOPX, SULF1,
SCRG1, SIRT3, CDH1, TNFRSF11B, CEACAM6, BEX1, RUBCNL, RCN1, SERPINE2, WEE1, PRUNE2, FABP7, KCTD12, DPYSL3, ROBO1, ATP2A2, SLC26A2, CAAP1, KIF20A, INSM1, DLGAP5, CYP27A1, ACOX2, SFTPA2, TMEM267,
CEP55, ID4, LOXL1, IGFBP2, TMPRSS11E, ITGA7, ATP11B, MGP, YWHAZ, PPP2R5E, ROCK2, TYRP1, CYFIP1, TGM3, MAP2K6, SFTPC, CEACAM7, INPP5F, TBL1XR1, MYBPC1, GJA1, JAG1, PPP1R3C, ENO2, CRCT1,
RNF43, PDE4B, VGLL3, COMMD8, SERPINB3, KRT13, MID1, ATP10B, DOK5, DMD, CYB5A, PTPRD, TTN, NOX1, AUTS2, SRD5A1, FERMT2, ZNF589, SCN3A, RAB25, FABP1, DES, CEMIP, PCSK1, PRRX1,
MTCL1, RPL13A, LY6D, FOXG1, SCG2, EHBP1, HAS2, TLR4, GPC4, ASCL1, RB1, VAV3, EREG, PPP1CB, SPTLC1, ATP13A3, NPTN, COL1A2, MEF2C, NTS, AQP4, SPRR2B, KRT23, NBEAL2, SLC5A6,
SPINK1, HMGCS1, FXYD3, GPD1L, APLP2, GPM6A, DDX3Y, F12, USH1C, SH3YL1, TMEM14A, DAAM1, IVL, NEBL, CNR1, PLS1, ASPH, WNT5A, DSP, TSFM, ANP32E
